Organism: Homo sapiens
Source: Enrichr library RummaGEO DrugPerturbations 2025
Set type: genes differentially expressed after treatment with a drug or compound
Resource: https://rummageo.com/

Up-regulated or higher (1658):
GPRC5B, FDXR, PIWIL4, P2RX7, PPM1H, ZKSCAN5, UBALD2, SLC22A15, SGTB, ATF4, LRRC3, KCNAB2, FAM149B1, LRPAP1, UAP1L1, SERINC5, RIOK3, CBX4, LYPD1, SLC33A1, OSMR, BRD4, PDCD6IP, OXLD1, BASP1,
KDM5B, CCDC142, PIP4K2C, SYTL4, DAB2, CAMTA2, PNRC1, EEA1, ERP44, MARCKS, EXOC3, RAB5A, PITRM1, ZNF426, TRAPPC6B, FIG4, MYDGF, CEP63, AKAP6, EFL1, EDEM2, TRIM33, GASK1B, ZNF71, SORCS3,
CCDC174, TUBG2, ATOSB, KLF7, DKK2, RELCH, MCTP2, DHX34, CHFR, WBP1L, FUCA1, SLC38A1, SWT1, QRFP, CREG1, TMEM238, ABCD1, NR4A3, ZSCAN23, TBC1D3D, TNS1, ARRB1, BAZ2B, USP36, LPAR1,
NNMT, RAB32, MAN2B1, CASKIN2, LNX2, GPR158, CFAP251, APBB2, CEP290, RNF144A, LITAF, RCBTB1, RETREG1, CITED2, POLR1D, ZNF615, ZNF747, MAFF, PANK4, LHFPL6, ZNF654, RANBP10, ANKMY2, ZNF581, CD68,
USP32, UBE2Z, PRKD1, TOGARAM1, HDAC11, NDN, COQ8B, ZNF649, ARHGEF5, KRTAP19-1, MYO9B, SORBS1, REPS1, ANXA5, CXADR, NPIPB11, TMED10, ZNF91, VWA1, ERN1, SLC9D1, RRAGC, CSNK1D, CAVIN4, DAPK1,
METTL2A, P4HA2, POLI, ZNF383, FAAP100, GOLGA1, HFE, DHDDS, NUMA1, MAGI2, CNTN1, SPIRE1, RNF123, EMC9, SLC45A2, LPXN, INTS4, GORASP1, EXOC1, RNF144B, SURF1, CDK2, OSBPL1A, TOP3A, PLBD2,
DCLRE1C, DNAAF9, CDS2, TBC1D23, ATP6V1D, ZNF333, INPP4B, RNF167, PLXNA1, EVC2, RMC1, SOX6, ZNF688, ETHE1, CCN3, BATF, SAMHD1, ZNF880, THRAP3, DNAJC25, RORA, ACOX1, WDR62, BAMBI, SERINC1,
RXRG, ITGB1BP1, USO1, FAM151B, STARD10, FAXDC2, STAT3, ARAP3, CDPF1, LETMD1, PLEKHA5, EPC2, SORL1, MAPKBP1, NPIPA2, ZNF28, MCM9, CTSZ, ZNF440, MAP3K21, SENP7, ERCC6, DNASE2B, MAP3K12, CERS6,
ZBTB7B, KIFC3, TESK2, GFRA1, POLM, BLOC1S3, KAT2B, DDX60L, TFAP2A, FLRT2, SMPDL3A, LACC1, TEX10, GPAT4, MAP3K5, COG3, SH3TC1, SLC49A3, SECISBP2L, TAF7, TENT5A, HMOX1, AP1G2, SBNO2, PATL1,
UBXN2B, TARS3, NAPB, KLF3, BBC3, PTPN21, AKAP8, TRPM7, FAM86B1, DUSP3, ATP6AP2, CYTH3, DUSP28, TBCK, ANKLE2, RNASEK, MBOAT2, TMEM234, PPP1R9B, SERPINE2, HSP90B1, OGA, ACTN2, TTC38, CDK5RAP2,
FHIP2A, THUMPD2, MED15, C2CD3, SPECC1, EPS8L1, CAVIN3, OCA2, PRMT9, PRAME, BAHCC1, ACAA1, SNX10, PFKFB4, STK16, ANKRD27, NAT9, TRADD, LRCH1, ZDHHC11B, SDAD1, MIF4GD, PRKAR1A, STX17, RGS9BP,
AHRR, C10orf90, C11orf96, RNF31, C16orf90, VPS50, ATP2A3, PLOD3, PITPNC1, PLAUR, VIPAS39, POMZP3, SLC38A10, FBXO41, MYO1E, SARS1, MRRF, CEP135, OPTN, EMSY, IRS1, ATG2B, PCLO, SPRY4, ZEB2,
ZNF616, TRMT44, CACNB1, ZNF134, RUSF1, TBC1D7, ZNF223, VPS35L, APOLD1, CNPPD1, RARS2, NUDT9, EGFL8, UBR1, SCYL2, BMP2K, SLC12A7, KDM6A, OXA1L, DNASE2, STAT5B, ZNF761, KLF4, PIK3C3, EIF2B2,
NFATC1, HELQ, CREB3L4, GBA1, GLYCTK, ZNF277, ZDHHC11, FTH1, FEZF1, KDM5D, PTPRG, RETREG3, NBPF12, MRC2, ECM1, ACVR1C, SLC29A3, TBC1D16, BCL7A, TCP11L1, STAT2, HECA, TRIP4, CUL7, RBM39,
FRMD4B, KCNH8, PDE10A, TCERG1L, CXXC1, PKN1, USP53, PM20D1, RNF14, MAP3K6, IGBP1, MANBA, GOLGA3, ZNF335, EVI2A, COQ6, TPP2, FAXC, ARMH3, GJB1, SUGP1, SNX6, UPP1, PFKFB2, IL1R1,
UBXN1, PDK2, PLEKHO1, NHSL3, TRIP11, CBLN3, USP4, IFNGR1, BFAR, ST8SIA1, PCSK9, GPR85, YOD1, CSNK2A2, OS9, NR4A2, LRIF1, MFSD12, SUPT20H, NEURL4, CTSK, IL17RA, STARD4, ABRACL, DNAJC3,
DICER1, PLD2, CORO1C, ERO1B, MC1R, GABRA5, SH3PXD2B, DAGLB, ITGA1, STK10, ITM2A, PROS1, NUPR1, PTTG1IP, LLGL2, UNK, NUCB1, FNIP2, MDGA1, SH3BP5, MAPK8IP3, HES6, MROH9, MEF2D, PMP2,
DRC4, OCLN, NGLY1, IRF5, MECOM, MYO1D, GSN, STIM1, MFSD6, CLDN2, RTCA, ANKFY1, UBE2Q2, SERTAD1, CYSTM1, ELOF1, NBPF8, PTGS2, ZMYM6, TP53I3, RPS6KA2, ZDHHC17, CLEC18B, WASHC4, NPHP4,
TP53INP2, RIPK2, USF2, ATG2A, AP3D1, BCAS3, DTNA, CRAMP1, KMT5B, PTBP2, TANGO2, NIT1, ZNF382, NHLRC3, ZNF550, SLC35F6, WDR11, VPS53, KIAA1549L, LRRC2, SLC27A3, CYB5R1, HERC4, PLA2G15, MVP,
EIF4A2, PPP6R3, TGFB1I1, TAMM41, C1orf115, MGAT5B, SNX14, TFPT, TNFAIP3, SIRT7, SLC18B1, RABGGTB, PAFAH1B1, KCNQ5, ARID4A, ARSG, RGPD8, EVI2B, C19orf25, UGCG, NBPF3, BTN2A1, TBX2, THBS2, POLGARF,
GOLGA6L9, KIF16B, GNPDA1, KDSR, SAMD9, RNPEPL1, SPHK1, WDPCP, RNF121, RASA3, SERPINB8, SLC15A4, NBPF1, TUT7, WASHC2C, CORO1B, TTC19, IRX5, PNLIPRP3, CYB561A3, CARD16, RNF149, TANC1, WASHC2A, MXI1,
EIF2AK3, KCTD2, NPEPPS, HMGXB3, HSPA1A, SELENOW, ZFAND3, ATP6V0D1, ST6GALNAC2, SYCP2, GK, MAPK4, PSEN1, MAPKAPK3, VIM, SERPINB2, RHOJ, NCOA4, FN3K, NT5C2, IFI27L2, DAB2IP, MOAP1, ENO3, SERPINI2,
TBC1D15, DHRS7, RRAGD, TEP1, EIF3F, SYNGAP1, PHLDA1, PPP4R1, SP140L, RABGAP1L, TMED3, ZNF439, GPR161, TPRA1, RNF10, MARCHF8, AMN, NRBF2, DIS3L2, RSRP1, TLE4, CTSL, ARMCX1, ATP6V1B2, BBS12,
STARD13, KIF1C, SLC1A4, DAAM2, SATB1, FBXW8, MCRIP1, MCOLN1, EPAS1, MAP2K5, COG1, DHX36, CADM4, PDE8A, PTPN23, ST3GAL6, PTGR1, TAOK3, FAM53B, TPRG1L, IRX3, AMMECR1L, CXorf38, INVS, MTRF1L,
DUSP22, SLC39A9, SHTN1, CHD3, PRKD2, SRSF2, GDAP1, JMJD6, GPR37, DCAF5, VPS33B, GRB14, LONRF3, ZNF717, PLEKHA2, HNRNPLL, RSPH3, MAP4K3, FA2H, ACTR6, FNBP4, TBC1D3L, DNER, NBR1, MAU2,
FBH1, NEK9, USP8, LRRK2, ATP8B2, JAK1, BANK1, GRSF1, NPIPB5, SGCD, ADAMTS5, PARD6G, SLC5A8, ARHGEF18, CAPN10, KLF6, CTNND2, TLK1, ELP2, CDK17, APBB1, FUCA2, HERC5, TNKS2, NPLOC4,
WIPI1, PDPR, PLXNC1, RETREG2, WDFY1, NCSTN, TMEM222, BCL2, NIBAN1, DZIP1, CYB561D1, CLTCL1, SLC7A6OS, ZNF75A, XPNPEP1, PPME1, ITPRID2, TAF4B, PTPN13, MOSPD2, DEDD2, VMA22, SC5D, PARVA, FOXO1,
DRP2, TRIM51, ZCCHC14, SLC7A9, ZNF638, PEX16, ST3GAL1, PRX, ATP13A1, PYCARD, PER3, TACC1, ODR4, SETDB2, UEVLD, ZNF461, EPB41L3, PRG2, NLRP1, CCNG2, RIMKLB, ACO2, HPS3, FES, SDCBP,
PPP1R15A, PTPN3, VAT1, LRMDA, TRNAU1AP, SALL1, SMAP1, ZMYM5, PEX7, PELI2, NPTX2, PCDHB16, MAD2L1BP, DCAF7, AIFM2, HECTD3, SNAPC2, TM7SF2, ZNF276, SLC31A1, CERT1, ADGRG6, FYN, CIRBP, MYSM1,
ZNF816, SUMF1, SLC37A1, GREB1, HR, FARP2, RAP1GDS1, LONRF1, PAX3, TUBB3, SYNGR2, DIPK1A, CARS2, TP53I11, ERMP1, SAP30BP, ARHGAP24, PRKCSH, ARHGAP19, CELF2, UIMC1, VWA8, ZSWIM6, EMB, YIPF1,
MTMR11, KDM4C, RBM38, CCDC136, USP6NL, GADD45B, RGS10, CHURC1-FNTB, MMP8, MRC1, ZC3H13, DNAJB9, VEPH1, PCDHA4, SHC1, CHKB, CNTNAP4, LMBRD1, FSTL5, ZNF585B, AUTS2, CEP170B, IQCE, ADGRG1, RCBTB2,
AKIP1, ARMC9, CUL9, SYNC, ZNF525, CYB5D2, MON1B, ADCY2, ODF2L, PIP4K2A, QPCT, PROSER2, TGFBRAP1, ESRRA, PPFIA1, SFTPA2, KCTD7, PRPF39, CYBRD1, CAP1, DDIT3, FBXO38, KDM3A, CAMK4, FAM20A,
SPRING1, SLC24A5, TRPM1, FNBP1L, CDC42BPB, SYNRG, GDF15, USP33, GLUL, TTLL7, HBS1L, IKZF2, CABLES1, MBTD1, VPS41, BBS4, SMCHD1, ANXA4, AGO3, ZNF701, SSH3, EAPP, PITPNM1, SLC6A17, DMTF1,
PCNX2, PITX1, TMC6, LGALS3BP, KANSL1, GNPTG, ERCC5, GLE1, ELL, VGF, FBF1, PAAF1, KLHL36, MACO1, PLCD1, PODN, BECN1, SLC7A8, PARP3, GCC2, SNRK, H3-7, ANKS3, PCBD1, SFMBT1,
GHDC, GM2A, PKN3, NEDD4L, TMEM214, C1QTNF3, COL19A1, WASF3, CPT1A, PCMT1, RENBP, CHPT1, PINK1, MCOLN3, FNIP1, GABARAPL1, TMEM185A, EEIG1, FERMT2, SCN1B, TTC21B, SLC4A5, FLACC1, DSC3, ANKMY1,
FRMD8, NAXD, HPS5, C19orf12, EEPD1, CHL1, SOS2, MMP2, TM4SF1, TIMP2, ZNF350, RAB33A, CFDP1, RAB27A, ZDHHC24, ISG20, LRRC37A2, UPF1, ZNF160, MAP3K3, ANKRD6, ZNF549, RNFT1, LRRC37A3, ITM2C,
PDE3B, KMT2B, PLCB4, DDX19B, BRD2, TIMMDC1, MEGF10, SRGAP2B, TRAPPC8, L1CAM, OSGIN1, PKIB, ZNF24, SNAI2, CBARP, SLC5A4, PARP6, SP100, MTMR10, CEP295NL, TEX2, USP40, FBXL4, SLC3A2, UGGT2,
YIPF3, CD55, MREG, SMCR8, ZNF532, PRPF6, EFCAB7, CYP2U1, APH1B, STXBP1, SPG11, KIF3C, PIK3CB, ZNF205, NATD1, THBD, SESTD1, EIF3A, XKR3, CDC16, USP25, TAF1D, BICC1, GPCPD1, CNTRL,
FEM1B, WHAMM, SLX4IP, PLEKHH1, LXN, TSC1, ZFYVE16, ZFP41, TRIM62, SLC12A6, KIAA0753, SERTM2, MTUS1, IRX2, NHSL1, OTUD7A, RABAC1, DNASE1, PTH2R, ZNF503, CLCN6, SLF2, MFSD11, GLOD4, STAT5A,
EVA1C, SCO2, CRTC3, FBXL7, LUC7L, ZNF621, SRP68, USP54, RABEP1, NANOS3, PTPRD, FZD7, INHBA, BLVRA, TMEM101, LRIG2, NEMF, RAB6A, ALPK1, VDR, PTPN9, FMNL2, ATP9B, MCTP1, WDR83,
PGAP4, ERMARD, BTBD8, FSD1L, VEGFD, FBXO32, SEPHS2, SPNS1, LMNB2, TOM1, ZNF559, CRIP2, AMDHD1, TXNDC11, DTD1, UTY, PSEN2, GMIP, ZNF611, INPP5B, FBXW5, FXYD5, ZNF875, INTS6, BTG1,
NT5C, ANGPTL2, MTCL1, MOGAT1, GCNT2, ICAM1, PRRT1B, PAN3, ALS2, SEMA6A, ATP6V1G1, FAM50B, CA8, PTPRM, SH3BP5L, VILL, RBM5, OFD1, KLHL24, CEP112, SIGIRR, SLC39A6, PCTP, TMEM62, RECK,
ARMCX3, CEP95, MORC1, P4HB, ZNF213, ATP6AP1, SLC12A2, ZNF274, TYW1B, SLTM, TBC1D2, ANKRD12, KIDINS220, SMG7, LAMA5, RAB7A, ADRA2C, RUNX3, EDARADD, LINGO1, ENTREP1, CTDP1, SKAP2, CLASRP, PPCS,
DUSP4, USP47, EMP1, UCK1, ADAMTS9, VPS8, ABI1, R3HCC1L, BRF2, P2RX4, SNX9, C1RL, USP35, SPAG9, MLH1, UVRAG, BTBD1, TOLLIP, TSPYL2, UBL3, THNSL2, TGIF1, GLMP, CTCFL, PRKCZ,
DCT, TRAK2, MAP1LC3B, ITPKB, FAHD1, EN1, FOSL2, ARL8A, YTHDC1, WDR81, MYO10, PANK2, AZIN2, NRIP3, EXTL1, RERE, TEKTIP1, KCTD18, ANTXR1, PHF11, GMPR2, GIT2, OVCA2, SEMA4C, ANXA2R,
CEP162, ZKSCAN3, RNASEH2A, LRRC32, INTS2, CNPY3, CFAP20DC, ASAH1, ID2, RSRC2, SETD4, EMILIN2, SMG6, FAM13B, SLC9A8, CDK11A, AVPI1, ZC3H7A, HSPBAP1, RNF20, AGO4, HEXB, TPBGL, MIA3, ZSWIM8,
PRKRA, PITPNM3, DLG5, LARGE1, SRGAP2, ULK4, PLPP4, HEXA, RUNX1T1, CIB2, TMEM94, ZNF641, MLIP, SYVN1, AGAP4, SLC4A3, MTMR14, ZFHX2, CCNL1, RASSF1, PRKD3, TBX19, GRN, ACACB, SLC25A24,
KLHL21, IRS2, MITF, SMARCAD1, ALDH1A2, SORT1, VWDE, ZNF197, ZNF773, SFT2D2, AP5B1, BMPR1B, RAB38, ATP6V0A1, SLC23A1, TGFBR3, RAB44, HEATR5B, CCNB1IP1, MORC4, TMEM131L, ZNF577, CD40, LZTS1, MAN2A2,
CPNE8, PRKAB1, TRPC1, CSGALNACT2, HOXD8, TTC7B, FRRS1, RFLNB, KCTD10, GPATCH8, CRMP1, COPG1, ING5, SLC27A1, OSBPL2, CARHSP1, PCMTD1, CPQ, PRICKLE1, RBM3, TYK2, LONP2, CLASP1, CTBS, TRAF3IP2,
ORAI3, WDR26, CEBPD, MERTK, MAPKAPK5, SFSWAP, DYRK3, HEXIM1, MUL1, NPRL2, LATS2, NLE1, ACSF2, MICOS10-NBL1, FYCO1, TPCN2, ZNF268, PLEKHB2, ATP1A4, ALG11, NARS2, ANKRD10, FCSK, PTPRH, RNF103,
IVNS1ABP, WNT9A, HBP1, MUS81, CCL28, PABPC4, CD63, SELENON, RCAN3, IFT81, CPEB1, MMP14, PDE4B, ATG14, PLEKHM1, ARHGAP4, C5orf22, RPS6KA5, GPM6B, HLA-A, COX18, ZNF671, PPP1R21, RNPEP, TFF3,
SLC43A3, ISL2, RAB6B, ZNF845, ZNF888, TMEM131, PBXIP1, AP3B1, HECW1, ZNF614, HSD3B7, CLDN15, EN2, GANC, SMPD1, BLVRB, ZNF260, TCFL5, FKBP15, OSTM1, MED12, NXN, GABRG3, ITSN2, SEC63,
CRACD, DNAJC16, TOX4, IRX1, F11R, PDPK1, TAS1R3, AFTPH, SRSF4, MMS19, SCD5, CHORDC1, SELENOS, SOX1, FAM241B, MICAL1, CCDC93, NLGN4Y, CEP83, INPPL1, ARMCX5-GPRASP2, STX7, FCMR, PPARGC1A, MINDY3,
DCAF15, WDR37, UCN2, UGT2B7, NAA16, INSR, PNMA1, TPCN1, DCAF6, BACE2, ZSCAN20, C3orf85, IKBKB, DNAJC4, PPP1R3D, GUF1, ARHGEF7, ARHGEF17, TCF7L1, TTLL10, ACER3, ATP13A2, POLR2B, ZSWIM4, EGFL7,
RHBDD3, GNPTAB, TMEM255B, ASAP3, UNC13D, UBE3B, FOS, STX3, ZNF317, ZCCHC8, USP19, NAA25, PRKCH, FYB1, TBCE, ABCA5, TSC22D3, MPPE1, ZNF35, OSGEP, APPBP2, KIT, NBPF11, DEPDC7, TTYH2,
DLST, INPP5K, RRAGB, ERP29, NCAPG, KCTD12, SPPL3, RNF19A, CHMP6, BCL2L2, TP53BP2, CPEB2, RALB, TDRD3, FURIN, ITPRIP, TRPM4, AP4E1, SLC8B1, SGK1, SPMIP4, NKD1, GNA13, SLAMF9, GPX1,
CREM, RAPGEF1, TDRD7, ZCCHC2, MLANA, ARHGEF11, MSANTD3, AHCYL1, STXBP2, CA14, TMBIM1, ARMC7, TMEM128, PCSK1, SGPL1, BBS5, AAMDC, LPCAT2, GPHN, KLF2, PLEKHO2, AARS1, FARP1, TRPM2, FNDC1,
ST8SIA6, BICRA, DOCK6, CAB39L, ILKAP, YPEL5, DPP7, PPP2R5A, ZNF254, NPC2, NCBP3, CTNNB1, NPHP3, BORCS6, TLNRD1, SH3YL1, PNPLA8, LRRC37B, ANKRD28, SCAPER, ACP5, MAP3K11, SLC38A7, TOR4A, GFUS,
AFG2B, BOK, TIAM2, REXO5, HELZ2, UHRF2, EGR2, ATXN2, PRPF38B, CREBRF, TMEM51, SUPT5H, RTN4RL2, TOM1L1, PAG1, ADAMTS1, TMEM268, PDK4, DKK1, FADD, ZNF749, PLEKHM2, MMAB, TRMT1L, EZR,
DPH1, GTF2H1, MYL12B, OGDHL, DOP1B, ARHGAP10, PYGL, CAMSAP1, RFTN1, VLDLR, DUSP6, ADAMTSL5, USP7, CTSD, NPC1, MYO5A, KPNA1, BLOC1S2, CLIP1, WBP2, DPY19L3, DDX39A, MYH15, NBPF26, ZNF610,
ZNF544, CDH19, PPP3R2, RSPRY1, CDKN1C, TPPP, B4GALT4, CRK, AOC3, ALX1, GAD1, ZNF32, PGAP6, SDSL, SNCA, CRELD1, CHMP1B, FRMD6, GSTO1, IL13RA1, RSF1, ACD, METTL22, NPIPB3, C6orf89,
MOCOS, GAK, PNLDC1, METTL23, RPL9, MTHFR, PHTF1, PIGG, SLU7, RCOR3, TLE1, DDX42, ARID1B, LRP10, GRK3, TENT2, YJU2B, GABRB3, MATK, CD2BP2, USP43, HPS1, RAD51D, TM9SF2, SPTLC2,
RNLS, ASAP2, PLCG2, WASHC5, VPS11, IFI6, CC2D1B, SOCS2, POMT1, TBC1D19, WDR55, CCNDBP1, HLA-E, PDXDC1, TECPR1, BCL2A1, SNX30, LMTK1, AP5Z1, PTK6, NUDT22, HEATR5A, ATOSA, DNAJB2, ATG12,
ENTHD1, CRBN, ZFYVE1, PCID2, RUFY2, GAB2, AK8, AFF3, SLC37A2, BRD1, VPS18, EVC, MRM1, NAGLU, SKIC3, PPIP5K1, SOX8, PHRF1, PHACTR1, GPR137B, GPNMB, ABCC4, POPDC1, USP48, CLSTN1,
SASH1, MRAS, SF3B1, CYSRT1, GDE1, CHKA, NEK10, ESCO1, ZNF319, SLC12A4, RETSAT, SYF2, TMEM260, MDGA2, STRN3, PPP1R3B, PGM1, GPR108, NEK3, PGAP1, AK9, AFG1L, PAFAH2, PPFIBP2, BLTP3B,
PDIA5, MATN3, LRP12, VANGL2, KRTAP11-1, UNC45A, ADGRB3, ZNF703, ZNF432, QRICH2, TSPAN10, ANXA6, DNAJA4, OLFM1, PLEKHG3, TMEM87B, KLF13, ZNF23, ICOS, H2AJ, STK17B, HRAS, GTF3C3, AGPAT2, STAT1,
ZSCAN12, DHX58, ITGA7, KLHDC4, LGALS3, NBAS, DNAJC13, RASD2

Down-regulated or lower (955):
AAMP, AATF, ABCC2, ABCF2, ABHD12, ACOT13, ACOT7, ACSL1, ACSS1, ADARB1, ADAT1, ADGRB2, ADI1, ADIPOR2, ADISSP, ADSL, AFAP1, AGK, AGPAT3, AHCY, AIF1L, AIFM1, AIMP2, AK2, AKR1B1,
ALDH1A3, ALDH3A2, ALYREF, AMER1, ANAPC16, ANKRD11, ANKRD40, ANKRD52, ANP32A, ANP32B, ANXA1, ANXA2, AP1B1, AP2M1, APMAP, APOBEC3B, APOBEC3C, APOO, APRT, ARCN1, ARF3, ARHGAP18, ARHGEF10, ARL3, ARMC6,
ARSJ, ASB13, ASF1B, ASPH, ASPHD1, ATAD3A, ATN1, ATP1B1, ATP5F1A, ATP5F1B, ATP5MC1, ATP5MC2, ATP5MC3, ATP5MF, ATP5MG, ATXN1, ATXN10, AURKAIP1, AXL, B4GALT2, BACE1, BANF1, BCL7B, BCL9L, BICD2,
BIN3, BLMH, BRIX1, BTN3A2, BTN3A3, C11orf24, C11orf98, C12orf57, C12orf75, C1QBP, CALD1, CALHM2, CALM1, CAND1, CARD10, CASK, CCDC124, CCDC28B, CCDC34, CCDC77, CCM2, CCN2, CCNB2, CCND1, CCNI,
CCT2, CCT3, CCT4, CCT5, CCT6A, CCT7, CCT8, CD9, CDC25B, CDC42EP1, CDC42EP4, CDC45, CDC5L, CDC6, CDCA7, CDCA7L, CDH2, CDK2AP1, CDK4, CENPB, CENPP, CEP41, CERK, CERS2, CFAP298,
CHAF1A, CHCHD2, CHCHD3, CHEK1, CHST12, CISD3, CKAP4, CLIC1, CLMP, CLN6, CMTM7, CNKSR3, CNN3, CNPY2, COA1, COL5A1, COMT, COPB2, COPG2, COPS6, COPS7A, COTL1, COX5A, COX6C, COXFA4,
CREB5, CREBL2, CRYBG1, CS, CSDE1, CSF1, CSNK2A2, CSRNP1, CSRP2, CSTF2, CSTF3, CSTPP1, CTDSPL, CTHRC1, CTNNAL1, CTNNBIP1, CTNNBL1, CTPS1, CUEDC1, CUEDC2, CUTA, CXXC5, CYB561, CYB5R2, CYP51A1,
CYREN, DARS2, DAZAP2, DCAF12, DCTN1, DCTN3, DDX11, DDX18, DDX47, DENND3, DENR, DESI2, DFFA, DHCR7, DHFR, DHRS3, DIRAS1, DLAT, DLX5, DNAAF5, DNAJA3, DNAJC9, DNM1L, DNMT1, DNPEP,
DNTTIP1, DPY19L1, DPY30, DPYSL3, DSN1, DSTN, DTL, DTYMK, DUSP7, DYNC2I2, DYNLT1, E2F1, E2F7, EBF3, EBNA1BP2, EBPL, ECHS1, EFHD2, EFNB2, EFTUD2, EI24, EID1, EIF2S2, EIF2S3, EIF3B,
EIF3C, EIF3E, EIF3H, EIF4A3, EIF4G1, EIF4H, EIF5AL1, EIF6, ELAVL1, ELFN2, ELOB, ELOC, ELOVL5, ELOVL6, ELP5, EMG1, EML1, ENSA, EPB41L1, EPB41L2, EPDR1, EPHB4, EPHX1, ERGIC1, ERH,
ERRFI1, ESYT1, ETFB, EZH2, FAIM, FAM120A, FAM171A1, FAM3C, FAM53C, FANCD2, FANCG, FANCI, FARSA, FARSB, FBL, FDPS, FEN1, FGF13, FIGNL1, FJX1, FKBP11, FKBP4, FLRT3, FLT1, FOSL1,
FOXC1, FOXM1, FSTL3, FUBP1, FXN, FZD2, FZD6, GANAB, GART, GCLC, GCSH, GDF11, GGCT, GHITM, GINS4, GJA3, GLO1, GLRX3, GMNN, GMPR, GMPS, GNA12, GNAO1, GNAS, GNB1L,
GNB2, GNB5, GNG2, GNL3, GNPDA1, GOLM1, GOT2, GPAT3, GPN3, GPRC5A, GRWD1, GSR, GTF2I, GTF3C2, H2AX, H2AZ2, HCN2, HDAC1, HDAC2, HDGF, HIRIP3, HIVEP3, HLA-DMB, HLA-DRB3, HM13,
HMBS, HMGN1, HMGN2, HNRNPA0, HNRNPA1, HNRNPA3, HNRNPAB, HNRNPC, HNRNPD, HNRNPK, HNRNPM, HNRNPR, HPCAL1, HSPA9, HTATSF1, ID1, IFFO2, IFI16, IFRD2, IGF2BP2, IGFBP6, IL31RA, ILF2, ILF3, IMMT,
IMPA2, IMPDH1, IMPDH2, INTS13, INTS5, INTS7, IRAK1, ITGB1, JADE2, JAM3, JMJD4, JPT1, JPT2, JUN, KATNB1, KBTBD6, KCNN4, KCTD20, KDELR2, KHDRBS3, KHSRP, KIAA0513, KIAA1217, KIFC1, KLF5,
KLHDC3, KLHL42, KNTC1, KRABD3, KRT18, KRT80, LANCL2, LAPTM4B, LARP6, LARS1, LDHA, LDHB, LGALS1, LGR4, LHFPL2, LIMK1, LIX1L, LMBR1, LMCD1, LMNB1, LMNB2, LOXL2, LOXL3, LPCAT1, LRIG3,
LRP8, LRRC61, LSM2, LSM3, LSM4, LUC7L2, LYRM4, MACROD1, MACROH2A1, MAD2L2, MAGOHB, MANBAL, MAP2K2, MAP7D1, MAPK8IP1, MAPRE1, MAVS, MCCC2, MCM3, MCM4, MCM5, MCM6, MCM7, MCMBP, MCRS1,
MDH2, MEA1, MEPCE, METTL1, METTL2B, MEX3A, MICAL2, MICALL1, MICOS10, MIEN1, MLF2, MLST8, MORF4L1, MORF4L2, MORN1, MOV10, MPLKIP, MPRIP, MRE11, MRFAP1, MRM2, MRPL11, MRPL14, MRPL15, MRPL24,
MRPL3, MRPL32, MRPL37, MRPL51, MRPS18B, MRPS24, MRPS26, MRPS34, MRPS6, MSH6, MSI2, MT1A, MT1E, MTCH2, MTFP1, MTHFD1, MTHFD2, MUSK, MX2, MYBL2, MYC, MYEOV, MYL6B, NAAA, NABP2,
NACA, NACC1, NAT10, NCAPD2, NCAPG2, NCOA5, NCS1, NDST1, NDUFA6, NDUFA9, NDUFB10, NDUFB11, NDUFB2, NDUFB4, NDUFB6, NDUFB9, NDUFS6, NDUFV2, NECTIN1, NELFE, NETO2, NFATC2, NFIX, NGFR, NHERF2,
NHP2, NIPSNAP2, NKRF, NKX2-5, NME1, NME2, NOC2L, NOL7, NONO, NPAS2, NPM3, NQO1, NQO2, NR0B1, NREP, NRIP1, NRM, NRP1, NSD2, NSUN5, NT5DC2, NT5E, NTHL1, NUB1, NUCKS1,
NUDC, NUDT1, NUP160, NUP188, NUP205, NUSAP1, NUTF2, OBSL1, OIP5, OPA3, ORAI2, OSBPL6, OXCT1, P2RX5, PA2G4, PABPC1, PACSIN3, PAICS, PAIP1, PALLD, PALS2, PANK1, PANX2, PAQR3, PAQR5,
PARK7, PARP1, PARP12, PARP2, PCBP1, PCBP2, PCDH1, PCDH18, PCNA, PDAP1, PDCL3, PDE1C, PDHA1, PDHB, PDLIM1, PDXP, PEG10, PES1, PFAS, PFDN2, PFDN6, PFKP, PFN2, PGAM4, PGK1,
PHB1, PHB2, PHF10, PHF20, PHF5A, PHF6, PHKA2, PI4KB, PITPNA, PKIG, PKM, PKP3, PLOD2, PLS3, PMAIP1, POFUT1, POGLUT3, POLD1, POLD2, POLDIP2, POLDIP3, POLR1A, POLR1D, POLR1G, POLR2E,
POLR2F, POLR2J, POLR3G, POLR3H, POM121, POM121C, POP7, POU3F2, PPA1, PPA2, PPIL1, PPM1F, PPP1CA, PPP1R11, PPP2R2A, PPP5C, PPT1, PPY, PQBP1, PRDX1, PRDX2, PRDX4, PRDX5, PRELID1, PRKAR1B,
PRKAR2B, PRKCA, PRMT1, PRMT6, PRNP, PRPF19, PRPF38A, PRPF38B, PRPS1L1, PRSS12, PSIP1, PSMA4, PSMA6, PSMB1, PSMB4, PSMB8, PSMC3, PSMD2, PSMD3, PSMD4, PSME1, PSMF1, PSMG1, PSMG3, PSPH,
PTBP1, PTDSS1, PTMA, PTMS, PTPMT1, PTPRA, PTPRF, PTS, PTTG1, PUSL1, PXMP2, PYCR3, RAB1B, RAB31, RAC2, RAD21, RAI1, RANBP1, RANBP6, RARG, RARS1, RASSF8, RBBP4, RBBP7, RBM12,
RBM20, RBM8A, RCAN1, RCC1L, RCC2, RCN1, RECQL4, REPIN1, REXO2, RFC2, RFC4, RFX5, RFX7, RHEB, RHNO1, RHPN2, RIN2, RNASE1, RNF216, RNF26, RNF41, ROMO1, ROS1, RPAP3, RPF1,
RPL17-C18orf32, RPL22, RPL26L1, RPL27, RPL30, RPL35, RPL5, RPL6, RPL7, RPLP1, RPS10, RPS14, RPS17, RPS19BP1, RPS23, RPS24, RPS25, RPS27A, RPS6, RPS6KA1, RPSA, RRAGA, RRM1, RRP1B, RRP7A,
RRP9, RRS1, RSAD1, RSL24D1, RTCB, RTL8B, RUVBL1, RUVBL2, RXRA, RXYLT1, SAC3D1, SAPCD2, SCARF2, SCRN1, SDC4, SDHC, SDHD, SEC13, SEC14L2, SEC14L3, SEC61A1, SEC61G, SENP3, SEPTIN6, SERP1,
SERPINB6, SET, SF3B2, SFXN2, SH2D4A, SH3GL1, SH3KBP1, SHB, SHMT1, SIAH2, SIGMAR1, SINHCAF, SKP1, SLBP, SLC13A3, SLC19A1, SLC1A1, SLC1A3, SLC22A23, SLC25A10, SLC25A15, SLC25A21, SLC25A37, SLC25A5, SLC27A4,
SLC29A1, SLC29A2, SLC2A1, SLC35A4, SLC39A14, SLC6A6, SLFN11, SMAD3, SMARCB1, SMARCE1, SMC1A, SMC3, SMIM13, SMIM44, SNRPB, SNRPC, SNRPE, SNRPF, SNRPG, SNU13, SNX18, SOAT1, SOAT2, SOD1, SORD,
SOWAHC, SOX5, SPC25, SPTSSA, SRF, SRI, SRMS, SRPK1, SRPRA, SRSF1, SSBP1, SSR1, SSRP1, SSX2IP, ST20-MTHFS, ST3GAL2, ST3GAL4, STARD7, STEAP3, STK17A, STMP1, STOML2, STT3A, SUMO1, SUMO2,
SUN1, SUPT16H, SYNM, SYTL2, SYTL5, TAF6, TAPBP, TBC1D24, TBC1D8, TBCD, TBX18, TBX3, TCF19, TCF7L2, TCOF1, TEAD4, TECR, TEX261, TFDP1, TGIF2, THOC3, TIGD5, TIMCC, TIMM13, TIMM17B,
TIMP4, TK1, TLR4, TM9SF4, TMEM106C, TMEM109, TMEM14B, TMEM14C, TMEM171, TMEM230, TMEM248, TMEM43, TMEM67, TMPRSS4, TMX2, TNFRSF1A, TOMM22, TOMM34, TOMM40, TOMM5, TOMM6, TOR3A, TPGS2, TPI1, TPST2,
TRAM2, TRAP1, TRIM14, TRIM16, TRIM24, TRIM28, TRIP6, TRMT112, TRPV2, TSFM, TSKU, TSLIG3B, TSPAN3, TSPAN9, TTF2, TTI1, TTLL12, TTLL4, TUBB, TUBB4B, TUBG1, TXN2, TXNDC5, UBAP2L, UBE2C,
UBE2D2, UBE2E3, UBE2H, UBE2M, UBE2S, UBE2V1, UBE3C, UBIAD1, UBL4A, UBQLN1, UCHL3, UCK2, UQCR10, UQCRQ, URM1, USP5, UXS1, VAMP5, VARS1, VCL, VCP, VDAC1, VEGFC, VKORC1L1, WBP11,
WDR76, WDR77, WDR82, WEE1, WIPF1, WRNIP1, WWTR1, XPO5, XPOT, XRCC5, XRCC6, XTBD1, YAE1, YBX1, YBX3, YWHAH, YWHAQ, ZC3H7B, ZCRB1, ZFP36L1, ZHX3, ZNF207, ZNF365, ZNF488, ZNF511,
ZNF618, ZNF664, ZNF740, ZNG1E, ZPR1

Set: GSE213588 9 V 12 TRAMETINIB HUMAN
Study: GSE213588
